Organism: Homo sapiens
Source: Enrichr library Gene Perturbations from GEO
Set type: genes differentially expressed after knockdown, knockout, mutation or overexpression of the named gene
Resource: http://www.ncbi.nlm.nih.gov/geo/

Up-regulated or higher (215):
ALG2, ALKBH1, APCDD1, ARHGEF3, ARL13B, ARL5B, ARPIN, ASL, ATG101, ATP6V0A4, BMP2, BRMS1L, BTBD10, C11orf96, CARD8-AS1, CASC6, CCNE2, CD28, CD55, CDC25A, CDH3, CHAC1, CHRNA3, CHST7, CLCA4,
CLK1, CRK, CSN1S1, DCAF4L1, DEDD2, DISC1FP1, DLX2, DNAH10, DNAJA1, DNAJB1, DNAJB9, DPY19L2P4, DTX1, DUSP10, DUSP14, DUSP4, DUSP5, DYNLL1, EGFL6, EGR3, ENC1, EPC2, EXO1, FAM220A, FAM222A,
FAM53C, FBXO45, FDCSP, FEM1C, FKRP, FLJ44896, FOS, FOSB, FRAT2, GADD45B, GCA, GCNT4, GFOD1, GLCE, GNA15, GRID2, GRPEL1, GRWD1, HES1, HEY1, HSPA1B, HSPA6, HSPA8, HUS1, IBA57,
ICOS, ID2, IFTAP, IL21R, IL4, IRS2, IRX5, IVNS1ABP, JUN, KBTBD6, KBTBD8, KCNK5, KCTD12, KLF10, KLF3, KLHL2, LINC00115, LINC00276, LINC00459, LINC00645, LINC01111, LINC01169, LINC01619, LOC100129447, LOC100288985,
LOC100505912, LOC100506521, LOC100506591, LOC100506870, LOC100507486, LOC101928386, LOC101929229, LOC102724612, LOC221272, LOC221814, LOC285812, LOC642533, LPAR4, LRP4, LYAR, MARS2, MATCAP2, MCAT, MED21, MEPCE, MEST, MEX3B, MIR155HG, MIR23AHG, MIS12,
MLYCD, MOK, MXD1, MYADM, NAB2, NABP1, NCEH1, NFIL3, NOC3L, NR1D2, NR4A3, NRARP, NRAV, NUBP1, NUDT15, OPRPN, PDE4D, PDE6G, PEX12, PFKFB3, PNPLA8, PPP1R15A, PPRC1, PRKG1-AS1, RAX,
RBM7, RGL1, RGS1, RGS2, RHBDD2, RPP40, RPS27L, RPUSD4, RRS1, RSRP1, SDHAP2, SENP8, SERPINE1, SERTAD1, SERTAD3, SH2D2A, SHLD1, SIK1, SLC16A2, SLC25A26, SLC30A1, SMN2, SMR3A, SNHG3, SPECC1L,
SPRY4-IT1, STATH, TAGLN2, TENT5C, THG1L, TIPARP, TMEM158, TOB1, TOB2, TSC22D3, ULBP2, WDR47, YOD1, ZBED8, ZFP36, ZFY, ZNF10, ZNF12, ZNF14, ZNF252P-AS1, ZNF260, ZNF263, ZNF267, ZNF28, ZNF322P1,
ZNF416, ZNF420, ZNF436, ZNF468, ZNF526, ZNF547, ZNF564, ZNF570, ZNF607, ZNF615, ZNF703, ZNF823, ZSCAN22, ZSWIM2, ZSWIM3

Down-regulated or lower (385):
LNP1, FMNL3, ATP2B4, MGAM, RAB24, PRO2949, PIF1, GOLGA8B, OVOS2P, PABPC1L, SEMA4B, AADACP1, TRIM73, LOC100507419, C5orf34, GUSBP3, RAC2, LOC100289436, MGAT4A, LOC100507316, TMEM71, PPP1R18, KCNMA1-AS1, LINC00529, LINC01260,
OR9A1P, STX19, LOC728705, LAIR1, DPY19L1P1, PSMB8-AS1, LOC283075, TRMT61B, GLI4, PCK2, TIMMDC1, PKIG, LOC101929526, PRKG2, ITGA4, FAM156B, LINC00052, PSMB8, OR10R2, SUSD5, LOC100507619, PSRC1, EID2B, CBFA2T3, C15orf32,
DBIL5P2, ADA2, FBLN5, GCM1, LOC400099, CHD3, C10orf126, PLCL1, PAPSS2, HHIP-AS1, FYB1, CYBC1, LDC1P, CRYBG1, SLC25A25-AS1, DEFB4A, AP1G2, APBB3, CRYGS, ERC2-IT1, LOC100130856, H2AC6, KIFC2, SFR1, HPS4,
PAQR8, PAXIP1-DT, PLK1, LINC01226, RGS19, APOLD1, RBM14-RBM4, LOC100131015, STAT6, MYH10, PTPN3, INTS6-AS1, RSKR, BORA, LOC285768, DENND4B, LOC100289361, GAL3ST4, HJURP, PI4KA, ZNF559, LOC286178, LOC100630918, GAFA3, TBCK,
ANKRD20A9P, CCR1, GATA3, OIP5, LIME1, CEP192, IFT88, ILF3-DT, SCAMP1-AS1, CDK5RAP3, CD1A, LINC00685, TASOR, SERPINB13, ASAP1-IT2, MYO1G, ABCB4, EPHX2, PIMREG, LOC284219, MMS19, ARRB2, NCK2, SLC25A20, RASSF5,
CCM2, SERTAD2, NEAT1, ZEB1-AS1, ZBTB24, LOC100996345, ZNF101, MAGI2, TBK1, RWDD2B, SKA3, MTM1, SMG1P2, ZNF658, AP2B1, LOC100505478, C19orf18, GNAZ, LINC00526, VPS37A, CDKN2C, LINC01003, CPAP, ITGB1BP2, SMG1P1,
CEACAM8, TRAPPC12, NUDT19, CLK2, PKD2, HERC2P9, CATR1, LOC100506083, ATG4A, LOC100510224, PRRG1, NOL12, LHFPL5, NUDT6, MYO18A, SLC35F1, PSMA8, KNG1, PLS1, LOC100130429, FAM226B, LOC158960, FAM168A, RASAL3, ZBTB25,
UBASH3A, GPRASP2, FBXL5, LOC340340, ZBED5-AS1, RASA4, ARHGEF39, FBXO43, HTR2B, RAB37, LOC283861, SDR16C5, MCCC1, PALM2AKAP2, ANXA2R, ARHGAP9, NUP50-DT, SHPRH, ZNF22-AS1, FKBP9, KIF28P, LINC01255, LINC02909, TRAF3IP3, CXCL3,
SATB1, MIR181A2HG, MYLK4, ACAD8, DFFB, NRM, PRKCQ, H1-2, PNKP, FGF14-AS2, SLC14A1, ST20-AS1, EVI2B, MAGEF1, LOC100996654, ALDOAP2, DPY19L3, ZNF844, DEMA1, PRIM1, ZNF512, POC5, FAM153B, WDR11, ABHD13,
GYS1, ESPL1, POU6F2, TOX2, OR5P3, ORF1, LOC100506476, ITGAL, LINC00869, LINC00632, LOC285957, KLRC1, INTS3, BEND3, H2AC11, LOC100132356, GABBR1, MIAT, NARF, CXorf65, BBS2, CLCA1, SLC12A7, ZMYM1, GARRE1,
KANK4, TTC32, LOC100506076, LOC100287590, LOC100506831, STK36, EEIG2, B4GALT5, ZNF213-AS1, COASY, H1-3, LOC100506856, ACTR3BP2, CREB3L4, TRIM78P, LOC100130911, STYXL1, BTN3A2, EGOT, SPC24, CACNB2, LIPG, LOC100506828, C17orf67, DPAGT1,
GOLGA8A, UBE2J1, SLC44A2, C15orf40, CYREN, ARIH2OS, C14ORF181, UBL7-DT, EEF1AKMT1, ELF4, ANKRD55, IRS1, LOC339803, LINC00528, C14orf93, TAF6, PKP4, GPCPD1, LINC00623, COG4, METTL21A, NLRC3, PRO2958, LOC100507110, LOC100996286,
SCN10A, DIPK1A, SLC25A35, TSPOAP1, ARRDC3, LOC100506090, ZNF521, LINC00173, GPR82, CHID1, EMB, ASH1L-AS1, ATXN2L, LOC100288693, MUM1, SSX1, EPCIP-AS1, FSIP1, MAD1L1, RBFOX1, LINC00260, LOC101928626, TMEM214, FGR, CABP5,
DGKA, SHISA2, LOC646870, GPS2, AADACL2, LOC100129767, RHOBTB3, LOC100288152, EME2, QRFPR, SLFN5, H2BC21, LOC283194, AHSA2P, C20ORF66, ADAM1A, A2ML1, TMEM44-AS1, DUS4L, LINC00189, PAN2, SCGB2A1, CNTD1, TUFT1, INO80E,
IGK, FOXH1, METTL23, RGL2, RCSD1, AKR1D1, KCNA3, RUSC1-AS1, ZNF503-AS1, RUNX1-IT1, TBC1D10C, ANKRD13B, LOC100505501, TRMT2B, TIPE1, LOC100507063, NME9, TMEM69, ZNF558, CENPE, MAP3K7CL, POLM, MEN1, PIK3C2B, LOC400464,
BICRAL, FAM224B, SLC23A1, TEKT4P2, SLK, LOC100505649, LOC100131564, TRPV1, LOC100506558, YAE1

Gene list: NOTCH1 Reactivation  (WASHOUT - 2 Hours) human GSE29544 sample 2571
Study: GSE29544
